# LJP009 HCC515 24H-olaparib-10

Organism: Homo sapiens
Source: Enrichr library LINCS L1000 Chem Pert
Set type: genes differentially expressed after treatment with a drug or compound
Resource: https://clue.io/

Up-regulated or higher (29):
- RELN (reelin)
- FOSB (FosB proto-oncogene, AP-1 transcription factor subunit)
- FKBP11 (FKBP prolyl isomerase 11)
- ABCC5 (ATP binding cassette subfamily C member 5)
- KYNU (kynureninase)
- AKR1C2 (aldo-keto reductase family 1 member C2)
- HPGD (15-hydroxyprostaglandin dehydrogenase)
- SULT1C2 (sulfotransferase family 1C member 2)
- GOLGA8B (golgin A8 family member B)
- SPRED2 (sprouty related EVH1 domain containing 2)
- OPN3 (opsin 3)
- SFTPB (surfactant protein B)
- FAH (fumarylacetoacetate hydrolase)
- RBPMS (RNA binding protein, mRNA processing factor)
- CTTN (cortactin)
- KMO (kynurenine 3-monooxygenase)
- COL4A6 (collagen type IV alpha 6 chain)
- AKR1C3 (aldo-keto reductase family 1 member C3)
- CUX1 (cut like homeobox 1)
- AKR1C1 (aldo-keto reductase family 1 member C1)
- FGB (fibrinogen beta chain)
- TNFAIP8 (TNF alpha induced protein 8)
- GPX7 (glutathione peroxidase 7)
- STAT4 (signal transducer and activator of transcription 4)
- FGG (fibrinogen gamma chain)
- AKR1B10 (aldo-keto reductase family 1 member B10)
- AREG (amphiregulin)
- GSTP1 (glutathione S-transferase pi 1)
- CLCA2 (chloride channel accessory 2)

Down-regulated or lower (45):
- SOX9 (SRY-box transcription factor 9)
- SPOCK1 (SPARC (osteonectin), cwcv and kazal like domains proteoglycan 1)
- MUC16 (mucin 16, cell surface associated)
- UBE2E3 (ubiquitin conjugating enzyme E2 E3)
- SLC26A2 (solute carrier family 26 member 2)
- COTL1 (coactosin like F-actin binding protein 1)
- PLA2G2A (phospholipase A2 group IIA)
- ENOPH1 (enolase-phosphatase 1)
- TFAP2A (transcription factor AP-2 alpha)
- COL9A3 (collagen type IX alpha 3 chain)
- MBP (myelin basic protein)
- RHOBTB3 (Rho related BTB domain containing 3)
- PSMF1 (proteasome inhibitor subunit 1)
- FEZ1 (fasciculation and elongation protein zeta 1)
- UGT2B17 (UDP glucuronosyltransferase family 2 member B17)
- SATB2 (SATB homeobox 2)
- S100A10 (S100 calcium binding protein A10)
- PTX3 (pentraxin 3)
- OLFM4 (olfactomedin 4)
- SLC39A8 (solute carrier family 39 member 8)
- PHLDA1 (pleckstrin homology like domain family A member 1)
- MARCKS (myristoylated alanine rich protein kinase C substrate)
- HNRNPD (heterogeneous nuclear ribonucleoprotein D)
- ARPP19 (cAMP regulated phosphoprotein 19)
- TRIM29 (tripartite motif containing 29)
- TF (transferrin)
- AKR7A2 (aldo-keto reductase family 7 member A2)
- SST (somatostatin)
- CHI3L1 (chitinase 3 like 1)
- SERPINI1 (serpin family I member 1)
- ITGA6 (integrin subunit alpha 6)
- PODXL (podocalyxin like)
- HEXB (hexosaminidase subunit beta)
- ZIC1 (Zic family zinc finger 1)
- CAMK2N1 (calcium/calmodulin dependent protein kinase II inhibitor 1)
- BHLHE41 (basic helix-loop-helix family member e41)
- PPP3CA (protein phosphatase 3 catalytic subunit alpha)
- GAS7 (growth arrest specific 7)
- MARCKSL1 (MARCKS like 1)
- EPB41L2 (erythrocyte membrane protein band 4.1 like 2)
- TOB1 (transducer of ERBB2, 1)
- CXCL14 (C-X-C motif chemokine ligand 14)
- PBX3 (PBX homeobox 3)
- PMP2 (peripheral myelin protein 2)
- TMEM158 (transmembrane protein 158)
